Gene set: cystic fibrosis DOID-1485 mouse GSE3100 sample 1055
Species: Mus musculus
Database: Enrichr library Disease Perturbations from GEO
Study: GSE3100
Set type: genes differentially expressed in disease samples or models against controls
Resource: http://www.ncbi.nlm.nih.gov/geo/

Up-regulated or higher (319):
Actn2, Ccl6, Rad51, Slc4a1, Ltf, 4930579G24Rik, Plac9, Ighv1-72, Nkg7, Cst7, Ucp1, Ucp2, Ccl8, Fpr2, Slc43a3, Ccl12, Ccl5, Ctla2b, Ccnb1, Cxcr3, Ighg, Edn1, Ctsw, Sult1a1, Igkv6-25,
Prg4, Cks1b, Zbtb16, Csf3r, Igkc, Il7r, Stt3b, Slc26a4, AW987390, C3ar1, Aurkb, Cxcr6, Mmp9, 1200016E24RIK, Trgv3, Jchain, Dll1, H2-Q7, Akr1c14, Chia1, Gvin1, Cxcr2, Kcnk1, Cyp2b10, Ptpn22,
Pgm2l1, Cd274, Xlr4c, P2ry12, Angptl4, Icos, C2, Ramp2, C4b, Il18rap, Slfn4, AU015603, Tbx21, Ctsh, Atp6v0d2, Lpin1, Birc5, Ighm, Gda, Top2a, Rsad2, Spc24, Tent5b, Wipf3, Prx,
Lat, Mfap4, Cd86, Ccnb2, Fkbp5, Thy1, Fam167a, Gzmb, Cd3g, Klrg1, Ect2, B230114P17Rik, Mcf2l, Ccr1, Lamc3, C1qa, Jcad, Trp53inp1, Gpr68, Fibin, Ccdc85a, Cd3d, Ighg1, Ddit4, Ccn2,
Serpina3n, 6030422H21Rik, Cd163, Iigp1, Gdpd1, Cdca5, Spink5, Cd5, Tk1, Trim10, Irgm2, Cks2, Pla2g7, Il1r2, Mycl, Ckap2, Prcd, Myrip, Klhl29, Ly6i, Vnn3, Cdc20, Cidea, Rgcc, Rin3,
Clec1b, Clec4d, C1qc, H2-Q10, D17H6S56E-5, Cdkn1a, Ube2l6, Phex, Fmo3, Slc35g1, Wfdc21, Tspan11, A230058F20Rik, Mrgpra2a, Ampd3, Lpl, Gzma, Adamtsl2, Gzmk, Omd, A4galt, Krt79, Gbp10, Rasd1, Kif20a,
Csrnp2, Mki67, Klf9, Fcgr4, Abca1, Per2, C1qb, Irgm1, Lpar1, Slc39a2, Slc10a6, Klf4, Igkv15-103, Tlr13, Tcra, Wfdc17, Snca, Igh-VJ558, Csf2rb2, Carmil1, Glul, Pxdc1, Mmp8, Wee1, Ramp3,
Gimap7, Cxcl13, Gbp7, Syde2, Gprc6a, Pdk4, Ccl20, Igkv12-46, Tent5c, Csrnp1, H2-Q6, Nlrc5, Spc25, Ncapg, Tcim, Galnt15, LOC381765, Igk-V1, Fbxo31, Cxcl9, Apol11b, Camp, Cebpd, Steap4, Zbp1,
Nuf2, 2900002J02Rik, Fmnl2, H2ac23, Igtp, S100a8, Arrdc2, Adrb2, Rgs18, Prkar2b, Sh2d3c, Ube2c, Cdk1, Tgtp1, Errfi1, Per1, IL1F9, Fcna, Ifitm10, Cd6, Ccna2, Plekhf1, Ahsp, Cep55, Hbb-b2,
Alas2, Klf2, Tecrl, Fmo2, Cd207, Ccl17, Sema7a, Tff2, Stfa2l1, Cd177, Rasgef1b, Il1b, Arg2, Dusp1, Serpina3g, Map3k6, F5, Id1, S1pr5, Igkv8-30, Marco, Klf15, Gsta2, Gsta1, Pbk,
Xlr3b, Cdca8, Pknox2, Lcn2, D7Wsu130e, Slc6a2, 4833417J20Rik, Cd8a, Cry1, Selplg, Pf4, Dusp6, Ngp, Clec4e, Trav9d-3, 2210019G11Rik, LOC433053, Entpd1, Bpgm, Gm3579, LOC100504898, Pole, Prg2, AI661384, Cd5l,
Tcf23, Acot1, Ptgs2, Maff, Slpi, H2-Q8, Cdc42ep4, Gbp8, S100a9, Ccne2, Smad6, Klhl2, Asf1b, Glycam1, Ifi47, Jade2, Slc7a5, Hspa12b, Igkj1, Tinagl1, Pck1, Racgap1, Tnfrsf21, Xdh, Ackr2,
Gata2, GM19858, Cd8b1, Fam107a, Rrm2, Phgdh, Fas, Fcgr3, Saa3, Prc1, P2ry13, Cd3e, Fst, Nrgn, Ccl9, Gp9, Prmt8, Nnat, Tsc22d3

Down-regulated or lower (281):
130004C03, 2210016H18Rik, 2310008B10Rik, 2310067E19Rik, 2610507I01Rik, 4633401B06Rik, 4833414E09Rik, 4833423F13Rik, 4930588G05Rik, 5330406M23Rik, 5430404G13Rik, 5430434F05Rik, Grp, 5730416O20RIK, 5830407P18Rik, 5830408B19Rik, 5830411K21RIK, 5830427D02RIK, 5930405F01Rik, 5930427L02Rik, 5930430O07Rik, 6030451C04Rik, 6030487A22Rik, 6330407A03Rik, 6720403M19RIK,
6720422M22Rik, 6720427H10Rik, 6720477C19Rik, 6820402I19Rik, 8030447M02Rik, 8030494B02RIK, 9030425L15Rik, 9130004J05Rik, 9330161A08RIK, 9430081I23Rik, 9530086O07Rik, 9630010G10Rik, 9930031P18Rik, A130004G11Rik, A130088B03Rik, A730009E18Rik, AA407107, Loricrin, Acoxl, Acta1, Adcy8, Ahr, AI225934, AI605517, AI747448,
Akr1c19, Ang4, Anpep, Aoc1, Aplnr, Apoa1, Ar, Arg1, Asgr1, AU021025, AU042950, B430203I24Rik, B930025B16Rik, Bank1, Bmper, C130068B02Rik, C130075A20Rik, C1qtnf2, C230066G23Rik, C230098O21Rik, C80258, C85445, Cacna1c, Ccdc25, Ccn1,
Ccn4, Ccn5, Cd19, Cd38, Cd79b, Ces2b, Ces2g, Cfap65, Cfd, Cirbp, Ckb, Clec11a, Clec2h, Clps, Col1a1, Col3a1, Cpm, Crct1, Crnde, Cst8, Cxcl14, Cyp1a1, Cyp26b1, Cyp4f39, Cyp51,
D130051D11Rik, D130062J21Rik, D14Ertd725e, D15Wsu126e, D17Ertd165e, D230019N24Rik, D430033H22Rik, D530037H12Rik, D830026I12Rik, D9Wsu90e, Dchs1, Defa22, Defa24, Defa29, Defa4, Defa5, Dhcr7, Dmbt1, Dnah12, Dnah7b, DXErtd242e, E030024N20Rik, E130014H10Rik, E230012J19Rik, E330018D03RIK,
Egr1, Emcn, Endou, Erdr1x, Erln, Esm1, Fabp2, Fabp6, Fads2, Fam25a, Fcmr, Fendrr, Flrt3, Fus, Gap43, Gja5, Gkn3, Gm15666, GM19270, Gm19313, GM19773, GM3601, Gm94, Gsdmc2, Gsdmc4,
Gstm6, Guca2a, Gyg1, H2bc21, Hc, Heg1, Hmcn1, Hmgcs1, Hpcal4, Hspa1a, Hspa1b, Idi1, Ifi27l2a, Igf1, Igfbp2, Igfbp3, Iglc2, Il12a, Insig1, Itgb6, Itln1, Itpkb, Junos, Kcnb1, Kcnq1ot1,
Kdelr3, Klhl13, Krt13, Krt20, Krt23, Krt4, Krtdap, Lce3a, Lce3f, Lgals4, Lmo2, Lncpint, LOC100505027, LOC548102, LOC552901, LOC552902, Lrat, Lrrc74b, Ly6d, Lypd8, Malat1, Maoa, Mep1b, Met, Mir100hg,
Mmp3, Mptx1, Ms4a1, Msmo1, Mt4, Mtss1, Muc17, Muc2, Mup7, Mustn1, Myct1, Myh1, Mylpf, Nav2, Ncald, Neat1, Neurl3, Nop58, Nr1d1, Nrep, Nrn1, Ociad2, Olfml3, Pcdhb9, Pdcd5-ps,
Pdgfa, Pelo, Phactr1, Phxr4, Pik3r3, Pisd-ps3, Pla2g2a, Plxnd1, Pnliprp2, Pof1b, Ppp1r3c, Prdm8, Prss35, Ptges, Pwwp3b, Radil, Rasgrp3, Rec8, Reg3b, Reg4, Retn, Retnlb, Rnd1, Saa1, Samd12,
Sbspon, Scn3a, Scn3b, Scn7a, Slc7a10, Spink1, Spink4, Spon2, Sprr2a1, Sprr2a2, Sprr3, Sqle, Stard4, Taf15, Tff3, Tgfb2, Thbs1, Tinag, Tle2, Tm4sf1, Tmem232, Tmem267, Tmigd1, Tmtc2, Tnnc2,
Tnnt3, Ttc6, Vil1, Wnt2, Zfp462, Zg16
